Gene list: ARFIP1
Organism: Homo sapiens
Source: Harmonizome dataset CM4AI KOLF21J CRISPRi Gene Perturbation Atlas
Set type: gene perturbation
Association: gene-gene perturbation associations by differential expression of gene A following perturbation of gene B
Measurement: gene expression by RNA-seq
ADP-ribosylation factor interacting protein 1.  (NCBI Entrez Gene Database, 27236)

Increased expression (275):
PRB1, TMEM176A, NXPH4, AKR1C2, GLUD2, TNNI1, WNT3A, LRRC56, FFAR4, HBA1, DSG3, C6orf58, GFAP, SPINK4, ENTHD1, RAET1E, ARHGDIG, MS4A6E, TMPRSS11A, SOX1, ZACN, PDE6A, SLC6A1, CARD16, VTN,
FAM167A, NIPSNAP3B, ASPA, CCT5, CYP27B1, ETV2, KCNU1, DDX53, TWIST1, GRM6, ABRA, ISLR2, RBM15B, NRGN, ICAM5, ASCL3, MYO1A, BMP3, DIRAS3, C19orf67, CCDC85A, MYOM2, SLC39A4, UNC45B, GADL1,
PNOC, WNT8B, PCDHB7, ATOH1, CAPS, LPA, FAM90A11, PNMA8B, ROPN1B, ST6GALNAC1, CD300LF, CYP21A2, MYH1, FRG2C, C9orf43, TBC1D3L, TMPRSS7, TREX2, XKR3, CFAP65, CCDC198, FAM90A12, EXOC1L, C8orf90, C17orf113,
LOC124902436, ZNF593OS, LHFPL7, ACP4, PPDPFL, GSTT4, CHCT1, PCARE, LY6H, LY6K, TLR1, NHLRC1, LRIT3, CXCL16, STAR, LOC107986837, TUBA3E, LTBP2, PTPRC, PTPRQ, PRB2, CAPN11, SLC12A3, FOXI2, SELL,
KHDC1L, GATA3, GATA2, GATA6, TUBA4B, HNF1B, SRGAP1, OOSP1, PGA5, SAA1, NR0B1, HDC, IL12A, SV2B, TNR, UBQLN3, NOX1, VPS52, LCN1, MKRN3, CAMK2B, FBP1, SPINK9, CTAGE15, EDN3,
OR56A3, ZMYND10, GABRR3, PAG1, KRT15, KRT17, CPO, CTF1, KCNK9, SLA2, ERICH4, FIBIN, TBXA2R, ENTPD3, SLC25A31, MSMP, TSPAN16, POU4F3, HLA-G, CASQ1, LMX1B, ZBTB7A, CNGB1, PHOX2A, RBBP8NL,
RGS4, PIP, VWA3A, EPGN, C20orf144, CDRT15L2, ZNF596, CCL27, LENEP, SAMD5, BSPH1, CRYBA1, SLC36A3, DCAF8L2, PIK3C2G, ACTR3C, PATE2, CYP2C19, LRRC38, PIK3R6, RTN4RL1, TSKS, FRMPD2, SDSL, PADI6,
ANXA8, STOML3, TMEM88, SCN3A, ACKR1, PRSS54, TMIGD2, TOPAZ1, NTSR2, WDFY4, WDFY1, TRPC5, CHL1, TUFT1, GNAI2, SERPINB4, SERPINE3, SERPIND1, UPK2, CMTM2, IDI2, CCDC18, DRC1, ACO1, TMEM191C,
CALM2, ZNF213, DKK2, AP1S3, HYOU1, NDUFAF5, ITCH, MRPS35, LAMP2, ST7, DECR1, PF4, NFAM1, SYNPO2L, RNF121, ZNF764, ABHD12, FOXD1, SLC10A6, NDST4, SERPINA5, TMEM106C, RFESD, KPTN, CENPV,
CCDC74A, MTMR1, VRTN, LMNA, TCEAL3, PIGH, ZNF451, PSMB9, HSPA1B, EPPIN, UQCRH, CRYGS, POLR2B, GLI1, DGKG, UCK2, DIS3L2, SH3RF1, ZNF552, SMARCC1, DRP2, GPR78, DNAJC12, ATP13A3, SEMA3C,
TIMM10B, ITSN2, CTSC, GRAMD2A, PAK3, CLMN, TMEM44, FIGNL2, SLC26A11, RTL8C, SCN9A, NMNAT2, EIF3J, MARS2, ING4, SPDYA, LCK, ARHGAP4, CRTAP, ORC3, NAGA, ADIPOR1, TFDP1, CREB3, TAMM41

Decreased expression (125):
TUBB1, NANOS3, VPREB3, C17orf114, SOX30, IZUMO4, CLCNKB, LKAAEAR1, ZIC4, MIA, ARFIP1, SMTNL1, IGSF23, POLR1C, S100PBP, GLYAT, LIPT2, RAPSN, PLIN1, KCNJ8, NAPSA, HEPH, CD96, CLEC5A, GJA4,
OVCH1, C2orf76, P2RX7, MISP3, SLC36A2, GLDN, UFSP1, RNF112, SLC17A7, FAM193B, TF, C1QTNF12, EFCAB8, KPNB1, FAAH, HS3ST1, MATN3, ASL, SEMA3D, LRRC17, CASP8, FBXW10B, NKAIN2, MRPS18B, FANCG,
FAM234B, MRPL58, UBE2H, RAB29, OGDH, RRM2B, ADCYAP1R1, PSMD3, CASR, WDR82, MSL3, GRM8, PIP5K1A, CALB2, RAVER2, ADGRA2, COL5A1, IFIT5, ANKRD27, GLYCTK, STK32C, FLRT2, SHKBP1, EIF2B3, PTER,
EGFR, ZNF76, IFITM2, PHF5A, TANK, FCRL5, HPGD, SKIC2, RGMB, ADCK5, PGAP3, ZBED11, CD79B, NALCN, EMILIN2, NGFR, DNAJC28, ACSS1, CERCAM, DUSP28, ZNF324, SNCB, CFAP161, RCCD1, GK5,
RAB5A, SYNJ2, VPS4A, EPN2, AK4, WAC, YTHDC1, CFAP300, LENG8, MRPS24, APOBEC2, RNF213, POLK, AGO4, TTC3, SPATA2, AHSA1, TADA3, RNF157, FZR1, HSBP1L1, TLNRD1, GNG12, TUBE1, CBFA2T2
